Organism: Homo sapiens
Source: Enrichr library LINCS L1000 Chem Pert
Set type: genes differentially expressed after treatment with a drug or compound
Resource: https://clue.io/

Up-regulated or higher (45):
HDAC6 ZNHIT3 FOXC2 ARHGAP35 PRR5 IL13RA1 EPAS1 IQGAP1 ZNHIT2 SNHG20 RBPJ ATP6V1D GRIK1 DBI KCNH6 BTF3 CLTB ZRSR2 ARHGAP33 ZNF79 CCKBR ZSCAN12 ZNHIT6 EPHA3 CYP2A7
ZNF787 CA4 ENTREP3 METTL4 ZPBP COPZ1 ADD3 ZNF783 DDX4 PAGR1 H2BC8 CCR9 EN1 ASAH1 AFF1 ZZEF1 ZYX TOR1AIP1 ZSCAN16 DDR1

Down-regulated or lower (18):
ADCK2 ASAP3 ATP2A3 ATP8B2 BATF BRD7 CES2 CHD7 COA1 DYRK1B ETAA1 FKBP4 INVS ITGB4 KRT5 OPCML PDLIM4 XPO7

Set: CPC018 MCF7 24H-piceatannol-10.0
